BRD-A49225603_TRIMEPRAZINE TARTRATE_A549_24.0_h_10.0_um
Homo sapiens, Harmonizome dataset LINCS L1000 CMAP Signatures of Differentially Expressed Genes for Small Molecules

Set type: small molecule perturbation
Association: gene-small molecule associations by differential expression of gene following small molecule perturbation
Measurement: gene expression by L1000 assay

Increased expression (60):
- 1060P11.3
- ACAT2 (acetyl-CoA acetyltransferase 2)
- ALDOC (aldolase, fructose-bisphosphate C)
- AQP1 (aquaporin 1 (Colton blood group))
- ASS1 (argininosuccinate synthase 1)
- BHLHE41 (basic helix-loop-helix family member e41)
- CASP10 (caspase 10)
- CD52 (CD52 molecule)
- CFB (complement factor B)
- CKAP4 (cytoskeleton associated protein 4)
- CLCA2 (chloride channel accessory 2)
- CYP1B1 (cytochrome P450 family 1 subfamily B member 1)
- CYP51A1 (cytochrome P450 family 51 subfamily A member 1)
- DHCR24 (24-dehydrocholesterol reductase)
- DHCR7 (7-dehydrocholesterol reductase)
- EBP (EBP cholestenol delta-isomerase)
- EGFL6 (EGF like domain multiple 6)
- EHD3 (EH domain containing 3)
- ELOVL6 (ELOVL fatty acid elongase 6)
- FABP7 (fatty acid binding protein 7)
- FADS1 (fatty acid desaturase 1)
- FADS2 (fatty acid desaturase 2)
- FDFT1 (farnesyl-diphosphate farnesyltransferase 1)
- FDPS (farnesyl diphosphate synthase)
- GABBR2 (gamma-aminobutyric acid type B receptor subunit 2)
- GPNMB (glycoprotein nmb)
- GPX1 (glutathione peroxidase 1)
- HMGCS1 (3-hydroxy-3-methylglutaryl-CoA synthase 1)
- HNMT (histamine N-methyltransferase)
- IDH1 (isocitrate dehydrogenase (NADP(+)) 1)
- IDI1 (isopentenyl-diphosphate delta isomerase 1)
- INSIG1 (insulin induced gene 1)
- KMO (kynurenine 3-monooxygenase)
- KRT15 (keratin 15)
- LDLR (low density lipoprotein receptor)
- LUM (lumican)
- MAFB (MAF bZIP transcription factor B)
- MFAP5 (microfibril associated protein 5)
- MME (membrane metalloendopeptidase)
- MSMO1 (methylsterol monooxygenase 1)
- NDNF (neuron derived neurotrophic factor)
- NRN1 (neuritin 1)
- NUPR1 (nuclear protein 1, transcriptional regulator)
- OLFM1 (olfactomedin 1)
- PCP4 (Purkinje cell protein 4)
- PTGIS (prostaglandin I2 synthase)
- QPRT (quinolinate phosphoribosyltransferase)
- RDH11 (retinol dehydrogenase 11)
- S100A8 (S100 calcium binding protein A8)
- S100A9 (S100 calcium binding protein A9)
- SC5D (sterol-C5-desaturase)
- SCD (stearoyl-CoA desaturase)
- SEMA3C (semaphorin 3C)
- SLC2A6 (solute carrier family 2 member 6)
- STMN2 (stathmin 2)
- TCF7L2 (transcription factor 7 like 2)
- TFF1 (trefoil factor 1)
- TSPAN8 (tetraspanin 8)
- VCAN (versican)
- VSNL1 (visinin like 1)

Decreased expression (21):
ANK3 ANXA1 APOBEC3B ARHGAP29 BID BOP1 BTG3 C6orf62 CDC45 CDCA4 CLU CYCS GALC GBP2 IFI44L INHBB KLF9 PTPRK S100A10 SDC4 SMAD3
